Organism: Homo sapiens
Source: Enrichr library LINCS L1000 Chem Pert
Set type: genes differentially expressed after treatment with a drug or compound
Resource: https://clue.io/

Up-regulated or higher (168):
ABCA5, ACKR3, ACSF2, ADH1C, ALDH5A1, AMACR, ANKRD10, ANXA4, AOC1, ARL6IP5, ARMCX1, ARMCX3, ASAH1, ATP9A, AUH, BAZ2B, BBS1, BCL6, BDH2, BIRC3, BLVRB, BNIP3L, BTG1, C1RL, CALCOCO1,
CAT, CBLB, CCNG1, CCNG2, CEACAM5, CEBPA, CERS6, CFB, CFI, CFTR, CITED2, CLIC5, CMAHP, CREBL2, CTSS, CYP4B1, DAPK1, DDX17, DDX60, DECR1, DEFB1, DNAJB2, EFHC1, EFNA1, ERBB2,
ERBB3, F13A1, FAM13A, FCGBP, FGFR2, FOXO3, FOXO4, FUCA1, GABARAPL2, GALNT12, GBP2, GCC2, GLUL, GNA15, GOLPH3L, GSDMB, GSN, H2AC6, H2BC5, HBP1, HLA-DQA1, HLA-E, HLA-F, HMGCL, HMGCS2,
HMOX1, HOOK2, HPGD, IDH1, IFI27, IFI6, IFIH1, IFITM1, IGBP1, IL1R1, IRF7, KCNMA1, KLHL24, KRT14, LCN2, LXN, LY75, MAGED2, MARCHF8, MATN2, MKRN1, MRTFB, MTSS1, MVP, MXI1,
NBR1, NCOA2, NMRK1, NUPR1, ORAI3, PBLD, PBXIP1, PDZK1IP1, PHYH, PIK3C2B, PIK3IP1, PINK1, PROM1, PROS1, PRR15L, PSMB8, PTPRK, QPRT, RAB13, RAB17, RAB29, RAB9A, RARRES1, RBKS, RETREG2,
RRAGC, RSRP1, SAT1, SCGB2A1, SELENBP1, SERINC5, SESN1, SH3BGRL, SH3YL1, SLC26A2, SLC30A1, SLC35E2B, SLC44A4, SLC67A1, SLPI, SOX4, SPINK1, ST6GAL1, SULT1C2, SYBU, TMC5, TOX, TOX3, TPP1, TRIM22,
TSC22D3, TSPAN31, TTC3, TTC39A, TXNIP, UCP2, VDAC1, VEGFA, VPS13C, WDR19, WDR45, WDTC1, WFDC2, WIPI1, YPEL5, ZFP36L2, ZKSCAN1, ZNF277

Down-regulated or lower (200):
IARS1, SPC25, PYCR1, S100P, LMNB1, RRS1, DTL, PPRC1, PHLDA1, USP13, GTPBP4, DKC1, NOP56, NRGN, RFC3, SRSF7, NCAPH, MCM2, DBF4, CCT5, IFRD2, SMC2, PUM3, GINS2, FASN,
TRIP13, ATF5, CCDC85B, IPO5, BRCA1, EXO1, KRT19, RUVBL1, CDCA3, MTCL1, ATAD2, DUSP6, LOC388796, AURKB, UBE2S, H2AX, SKP2, SPARC, LTF, PRMT1, MCM7, SUV39H1, CENPN, PSRC1, PCLAF,
CDK1, TOP2A, LOXL1, SYNCRIP, VRK1, KIF11, LDHB, MOXD1, EEF1E1, CDKN2A, RFC2, ODC1, MKI67, CKS1B, TMX2, MCM10, CAVIN1, NOLC1, PA2G4, PPIF, PAICS, EREG, SNRPD1, TTK, CDCA8,
RAD51AP1, VCAN, POLR1G, POLE2, DPT, SHCBP1, PHLDA2, NPM3, MAPK13, BYSL, PNP, OIP5, GTSE1, FOSL1, NDC80, SRP72, RRP12, ZWINT, CDCA4, MCM4, NME1, SERPINE2, IER3, EGR3, MRTO4,
TYMS, YKT6, ANP32E, PLK1, DKK1, CIT, BIRC5, FEN1, GINS1, UCHL1, DLC1, BOP1, MCM3, RFC5, MAK16, AMD1, CEP55, FCN1, RRM2, EIF4EBP1, TMEM158, ASPM, NCAPG, CCNB2, FST,
ENO1, PUF60, MCM6, SRM, PPAT, CCN1, HSPD1, PDSS1, CDC25A, NUSAP1, CDC6, KIF4A, SEH1L, DDX21, MYBL2, CHEK2, MAD2L1, CCNA2, CSE1L, FABP5, MYC, POLD2, TPX2, UCK2, CDC45,
PRC1, FAM216A, DPH2, CHEK1, ESPL1, IPO4, TCL1A, DDX10, AGPAT5, RANBP1, C1QBP, MIS18A, TIPIN, DLGAP5, GAL, RRP15, ELOVL6, CENPU, ASF1B, SLC35F2, PNO1, MELK, NOP16, PBK, AURKA,
FOXM1, MCM5, TRAP1, PTGS2, FANCI, LMNB2, SRPX, DSCC1, DDX56, KIF18B, POLE3, CDKN3, TMPO, UBE2C, TACC3, HPRT1, CDT1, CTPS1, CDC20, CD320, HJURP, TK1, GINS3, PRPS1, RAD51

Set: LJP005 HT29 24H-PD-0325901-0.12
